LJP008 HT29 24H-dasatinib-1.11
Homo sapiens, Enrichr library LINCS L1000 Chem Pert

Set type: genes differentially expressed after treatment with a drug or compound
Resource: https://clue.io/

Up-regulated or higher (50):
- SLC2A3 (solute carrier family 2 member 3)
- PLEKHJ1 (pleckstrin homology domain containing J1)
- CDH3 (cadherin 3)
- MTMR11 (myotubularin related protein 11)
- MFAP5 (microfibril associated protein 5)
- MARCKS (myristoylated alanine rich protein kinase C substrate)
- IFIT1 (interferon induced protein with tetratricopeptide repeats 1)
- PDLIM5 (PDZ and LIM domain 5)
- TNFSF10 (TNF superfamily member 10)
- IFI6 (interferon alpha inducible protein 6)
- PSCA (prostate stem cell antigen)
- VCAN (versican)
- ZNF264 (zinc finger protein 264)
- IL1R2 (interleukin 1 receptor type 2)
- ZBTB18 (zinc finger and BTB domain containing 18)
- IDS (iduronate 2-sulfatase)
- IFIH1 (interferon induced with helicase C domain 1)
- CYP1B1 (cytochrome P450 family 1 subfamily B member 1)
- TNS1 (tensin 1)
- TNFRSF10B (TNF receptor superfamily member 10b)
- C2CD5 (C2 calcium dependent domain containing 5)
- ISG15 (ISG15 ubiquitin like modifier)
- SERPINA1 (serpin family A member 1)
- ERBB3 (erb-b2 receptor tyrosine kinase 3)
- LGMN (legumain)
- PROM1 (prominin 1)
- AGT (angiotensinogen)
- IFI27 (interferon alpha inducible protein 27)
- MX2 (MX dynamin like GTPase 2)
- TCN1 (transcobalamin 1)
- FOXO4 (forkhead box O4)
- NAV2 (neuron navigator 2)
- HERC6 (HECT and RLD domain containing E3 ubiquitin protein ligase family member 6)
- CD74 (CD74 molecule)
- PNMA2 (PNMA family member 2)
- TUBA1A (tubulin alpha 1a)
- TOX (thymocyte selection associated high mobility group box)
- MAOB (monoamine oxidase B)
- KRT7 (keratin 7)
- OAS1 (2'-5'-oligoadenylate synthetase 1)
- BST2 (bone marrow stromal cell antigen 2)
- HDAC6 (histone deacetylase 6)
- PDZK1IP1 (PDZK1 interacting protein 1)
- DAPK1 (death associated protein kinase 1)
- IFI16 (interferon gamma inducible protein 16)
- WDTC1 (WD and tetratricopeptide repeats 1)
- MX1 (MX dynamin like GTPase 1)
- ERBB2 (erb-b2 receptor tyrosine kinase 2)
- PPFIBP2 (PPFIB scaffold protein 2)
- DMD (dystrophin)

Down-regulated or lower (28):
EPHA3, POLE2, HSPD1, CENPU, FASN, SMYD2, FABP5, IGLL1, LRRC17, TSPAN4, DDX10, PAICS, EZH2, EGR3, MT1E, TFRC, FOSL1, CHAC1, PCNA, NMU, PDLIM1, MECOM, RPP40, IGHM, TYMS,
DUSP6, CEMIP, MT1G
